Gene list: STX4
Species: Homo sapiens
Database: Harmonizome dataset CM4AI KOLF21J CRISPRi Gene Perturbation Atlas
Description: syntaxin 4.  (NCBI Entrez Gene Database, 6810)
Set type: gene perturbation
Association: gene-gene perturbation associations by differential expression of gene A following perturbation of gene B
Measurement: gene expression by RNA-seq

Increased expression (234):
SLC5A2, CABS1, PAX3, LYVE1, NPSR1, CEP295NL, LRG1, GYPB, C19orf67, SUSD2, TRPV6, MED7, CLEC19A, IFNAR1, COLEC10, SLC26A7, SLC26A3, ROBO4, XAF1, CELF6, NANOS3, HCRTR1, RAB17, NOXO1, ARSI,
C3orf22, TAS2R13, PRDM16, GALR3, CPLX1, SPX, MPP4, NMUR1, HIC1, HES2, GPAT2, PDZD4, TMEM121, KIF2A, GMFG, LCN10, LCN15, GLRA3, SLCO1B1, KCNIP3, KHDC3L, GLIS1, OR7A17, CPB2, SOST,
SLC6A2, SPMAP2L, TMPRSS7, TSPAN1, CMKLR1, MAGIX, SLC22A8, SDR16C5, CNTN6, HNF1B, STARD6, SAMD15, RSPH4A, TAF9B, FRG2C, TNS1-AS1, C17orf114, TMEM225B, ATP5MGL, CPHXL2, H1-6, SQOR, LTB4R2, MGAM, DUSP8,
PGLYRP2, CNTFR, ATP13A5, ISM2, PRB1, LOX, SRPX2, GJA5, HLF, HLX, RNF17, UPK3A, HDC, RAB41, MLLT1, SLC12A3, INSRR, PLEKHD1, MIA, TNFRSF18, EDAR, ARL5C, PRB2, CDC7, IL15RA,
NR1H4, SHOX2, SNX31, POU2AF1, ENTPD8, BAHCC1, CRHR1, SPATA45, OR2F1, COL17A1, CYP26B1, ZCCHC18, SFRP4, CYS1, TAF7L, NXNL1, EXTL1, CST7, EBLN1, ADGRA1, FATE1, CYSLTR1, OXSM, TBC1D10C, FBP1,
F2RL2, ZNF843, KLK8, ALDH3A1, SLC25A34, CLUL1, ABLIM3, PCDHAC1, ABI3, FKBP1C, SMPD1, GSDMA, SEZ6L, CFB, PFN4, CSDC2, KLK3, PRPH, EPHA10, ITGA11, FGR, ANKRD53, CAMSAP1, PDCD1LG2, GPR62,
DND1, IFI35, ITGA8, AHSG, ZBBX, SLITRK1, SLITRK6, POU3F2, NUTM2A, PLGLB1, ABCA12, PRAM1, MST1, LPA, AQP1, MSANTD2, MSANTD1, TGM4, TGM1, ZNF404, LANCL3, GABRG1, GRAP2, ANKRD33, TMIGD3,
SPDEF, APOD, MAGEA2B, NGB, FXYD2, PITX3, DNAJB13, ISLR2, WNK4, LKAAEAR1, CD177, ICAM5, TRIM29, NAA20, TDG, EPSTI1, IRX4, SYCP3, SLC37A3, MXRA5, TMEM141, PHF20L1, PARS2, SOCS5, TIPRL,
PON3, ATP11C, CSKMT, IGSF5, SP2, VN1R1, TAS2R31, TCHP, VIPR2, NEB, BTBD3, UBE2B, CMSS1, MSH3, SH3GL3, ATMIN, TMEM242, GNAI1, TLK1, COX6C, AP1S2, GAS6, RNH1, SLC35G2, ZCCHC2,
ECSIT, TM9SF2, TCEA1, SLF2, GNG2, NXPH2, UBXN7, MYO9B, PIP5K1B

Decreased expression (122):
- PIGV (phosphatidylinositol glycan anchor biosynthesis class V)
- ACAP3 (ArfGAP with coiled-coil, ankyrin repeat and PH domains 3)
- DXO (decapping exoribonuclease)
- GLB1L2 (galactosidase beta 1 like 2)
- COL4A2 (collagen type IV alpha 2 chain)
- TXK (TXK tyrosine kinase)
- MRPS2 (mitochondrial ribosomal protein S2)
- SS18L2 (SS18 like 2)
- SEMA4A (semaphorin 4A)
- RPS19 (ribosomal protein S19)
- CCDC191 (coiled-coil domain containing 191)
- N4BP2L1 (NEDD4 binding protein 2 like 1)
- PAMR1 (peptidase domain containing associated with muscle regeneration 1)
- SLC14A2 (solute carrier family 14 member 2)
- CCDC175 (coiled-coil domain containing 175)
- CREBBP (CREB binding lysine acetyltransferase)
- ENO4 (enolase 4)
- SLC67A1 (solute carrier family 67 member 1)
- CCDC196 (coiled-coil domain containing 196)
- PRSS35 (serine protease 35)
- BCL3 (BCL3 transcription coactivator)
- THAP2 (THAP domain containing 2)
- DSC3 (desmocollin 3)
- TIMP2 (TIMP metallopeptidase inhibitor 2)
- ADH5 (alcohol dehydrogenase 5 (class III), chi polypeptide)
- SCPEP1 (serine carboxypeptidase 1)
- CSPG4 (chondroitin sulfate proteoglycan 4)
- GJA4 (gap junction protein alpha 4)
- IL17REL (interleukin 17 receptor E like)
- CPZ (carboxypeptidase Z)
- ACVR1C (activin A receptor type 1C)
- NPIPA7 (nuclear pore complex interacting protein family member A7)
- PANO1 (proapoptotic nucleolar protein 1)
- NUDT17 (nudix hydrolase 17)
- PSD4 (pleckstrin and Sec7 domain containing 4)
- HAS1 (hyaluronan synthase 1)
- FCRL5 (Fc receptor like 5)
- ANPEP (alanyl aminopeptidase, membrane)
- RIMBP2 (RIMS binding protein 2)
- ADCK5 (aarF domain containing kinase 5)
- PLSCR2 (phospholipid scramblase 2)
- NRIP2 (nuclear receptor interacting protein 2)
- TMEM278 (transmembrane protein 278)
- GPR34 (G protein-coupled receptor 34)
- YPEL4 (yippee like 4)
- SGCG (sarcoglycan gamma)
- MYH7B (myosin heavy chain 7B)
- ELFN1 (extracellular leucine rich repeat and fibronectin type III domain containing 1)
- PTGR3 (prostaglandin reductase 3)
- CCDC177 (coiled-coil domain containing 177)
- CCDC170 (coiled-coil domain containing 170)
- CTSO (cathepsin O)
- INCA1 (inhibitor of CDK, cyclin A1 interacting protein 1)
- DQX1 (DEAQ-box RNA dependent ATPase 1)
- LYL1 (LYL1 basic helix-loop-helix family member)
- PLCZ1 (phospholipase C zeta 1)
- IL19 (interleukin 19)
- IFIT1 (interferon induced protein with tetratricopeptide repeats 1)
- HSPB6 (heat shock protein family B (small) member 6)
- SFRP5 (secreted frizzled related protein 5)
- MPND (MPN domain containing)
- MAST3 (microtubule associated serine/threonine kinase 3)
- LIAS (lipoic acid synthetase)
- BZW2 (basic leucine zipper and W2 domains 2)
- NDUFS5 (NADH:ubiquinone oxidoreductase subunit S5)
- ARTN (artemin)
- PDAP1 (PDGFA associated protein 1)
- SMCO2 (single-pass membrane protein with coiled-coil domains 2)
- ABCD1 (ATP binding cassette subfamily D member 1)
- LYPD3 (LY6/PLAUR domain containing 3)
- CPNE4 (copine 4)
- PLSCR3 (phospholipid scramblase 3)
- STX4 (syntaxin 4)
- SHANK1 (SH3 and multiple ankyrin repeat domains 1)
- GALNT8 (polypeptide N-acetylgalactosaminyltransferase 8)
- SIAH1 (siah E3 ubiquitin protein ligase 1)
- IL1RAPL2 (interleukin 1 receptor accessory protein like 2)
- MRPS5 (mitochondrial ribosomal protein S5)
- TXNIP (thioredoxin interacting protein)
- WDR91 (WD repeat domain 91)
- RNF220 (ring finger protein 220)
- PLAC1 (placenta associated 1)
- SLC25A43 (solute carrier family 25 member 43)
- DUSP23 (dual specificity phosphatase 23)
- FBXL18 (F-box and leucine rich repeat protein 18)
- RNF167 (ring finger protein 167)
- CYTL1 (cytokine like 1)
- ENTPD6 (ectonucleoside triphosphate diphosphohydrolase 6)
- NAGPA (N-acetylglucosamine-1-phosphodiester alpha-N-acetylglucosaminidase)
- CREB3L1 (cAMP responsive element binding protein 3 like 1)
- SOX2 (SRY-box transcription factor 2)
- ATP2A2 (ATPase sarcoplasmic/endoplasmic reticulum Ca2+ transporting 2)
- AGMO (alkylglycerol monooxygenase)
- HLA-C (major histocompatibility complex, class I, C)
- NAA38 (N-alpha-acetyltransferase 38, NatC auxiliary subunit)
- TMEM97 (transmembrane protein 97)
- RDH10 (retinol dehydrogenase 10)
- ZNF692 (zinc finger protein 692)
- HSPB8 (heat shock protein family B (small) member 8)
- TMEM200C (transmembrane protein 200C)
- LOC122455342 (testis-specific serine/proline-rich protein)
- AKAP19 (A-kinase anchoring protein 19)
- OLA1 (Obg like ATPase 1)
- UBXN1 (UBX domain protein 1)
- FKBP1B (FKBP prolyl isomerase 1B)
- DDR1 (discoidin domain receptor tyrosine kinase 1)
- AVEN (apoptosis and caspase activation inhibitor)
- MIF (macrophage migration inhibitory factor)
- POLR2K (RNA polymerase II, I and III subunit K)
- METTL24 (methyltransferase like 24)
- SCN1B (sodium voltage-gated channel beta subunit 1)
- DIPK1A (divergent protein kinase domain 1A)
- ANAPC2 (anaphase promoting complex subunit 2)
- KCNE5 (potassium voltage-gated channel subfamily E regulatory subunit 5)
- ATAD3C (ATPase family AAA domain containing 3C)
- SF3B4 (splicing factor 3b subunit 4)
- C2orf68 (chromosome 2 open reading frame 68)
- SEL1L3 (SEL1L family member 3)
- C8orf33 (chromosome 8 open reading frame 33)
- ANKFY1 (ankyrin repeat and FYVE domain containing 1)
- TUG1 (taurine up-regulated 1)
- YPEL5 (yippee like 5)
